Set: GSE150679 CdCl2 PostnatalDay21 Mm Liver
Species: Homo sapiens
Database: Enrichr library Diabetes Perturbations GEO 2022
Study: GSE150679
Set type: genes differentially expressed in disease samples or models against controls
Resource: https://appyters.maayanlab.cloud/#/Gene_Expression_T2D_Signatures

Up-regulated or higher (143):
A4GNT ACRV1 ACTL6B ALAS1 AMH ANKRD55 ANO2 ASB11 ASB15 ATP4A BCL2L15 BSN C2CD4A C2CD4D CACNA2D2 CALB1 CCDC154 CCDC180 CCDC27 CD163 CD163L1 CD7 CDH7 CETN1 CFAP184
CFAP69 CHAC1 CISH CLDN19 COL22A1 COQ10B CRELD2 CWC22 CXCL14 CYP46A1 CYP7A1 DERL3 DMBX1 EFCAB3 EGFR EPHX4 ESPNL FAM124B FAM171B FAM81A FBXO43 FCER1A FGF17 FOXH1 FOXQ1
GADD45G GJB6 GRID1 GUCA1B HDX HOXD9 HPDL HSPA1A HSPA1B HTR3B IL11 IL12RB1 JPH1 KBTBD6 KCNK4 KLRC1 KRTAP3-2 LEMD1 LHX4 LRIT2 MANSC4 MC3R MEI4 MEIG1 MFSD2A
MSX2 MYC MYL7 MYOM3 NETO2 NOL3 NOXRED1 NPAS3 ONECUT1 ORM1 ORM2 OTP OTUD6A PCNX2 PER2 PHKG1 PHLDA1 PHOSPHO1 PIWIL2 PLIN1 PLPP7 POLR3H POU3F2 POU6F2 PPP1R1C
PRSS50 PTCRA PTGDR RASL10A RNF223 RUFY4 RWDD2A SBSN SEBOX SLC13A2 SLC15A5 SLC24A4 SLC29A2 SLC47A2 SMC1B SNAI3 SPHKAP ST3GAL5 STK32A STK36 STRC SYNGR4 SYT2 SYT4 TENM1
THSD7B TNFSF9 TNNC1 TNNC2 TRHDE TSKU UBASH3A UGT1A8 UGT2A2 UNC79 USP2 VAX2 WDR17 XIRP1 YJEFN3 ZBED6 ZBTB3 ZPBP2
